CPC006 SW620 6H-tpca-1-10.0
Homo sapiens, Enrichr library LINCS L1000 Chem Pert

Set type: genes differentially expressed after treatment with a drug or compound
Resource: https://clue.io/

Up-regulated or higher (45):
- ADCY2 (adenylate cyclase 2)
- ADH5 (alcohol dehydrogenase 5 (class III), chi polypeptide)
- AP3B1 (adaptor related protein complex 3 subunit beta 1)
- ASRGL1 (asparaginase and isoaspartyl peptidase 1)
- BTBD3 (BTB domain containing 3)
- C1QA (complement C1q A chain)
- C1QB (complement C1q B chain)
- CBLL1 (Cbl proto-oncogene like 1)
- CCDC81 (coiled-coil domain containing 81)
- CCKAR (cholecystokinin A receptor)
- CCL25 (C-C motif chemokine ligand 25)
- CCNC (cyclin C)
- CCND2 (cyclin D2)
- CDC14B (cell division cycle 14B)
- CDH3 (cadherin 3)
- CHML (CHM like Rab escort protein)
- COL4A3 (collagen type IV alpha 3 chain)
- DNTTIP2 (deoxynucleotidyltransferase terminal interacting protein 2)
- DOCK6 (dedicator of cytokinesis 6)
- EIF4B (eukaryotic translation initiation factor 4B)
- ELK1 (ETS transcription factor ELK1)
- ENPP1 (ectonucleotide pyrophosphatase/phosphodiesterase 1)
- EPS15 (epidermal growth factor receptor pathway substrate 15)
- EPS8L1 (EPS8 signaling adaptor L1)
- ERLIN1 (ER lipid raft associated 1)
- FBXO9 (F-box protein 9)
- GABBR2 (gamma-aminobutyric acid type B receptor subunit 2)
- GREM2 (gremlin 2, DAN family BMP antagonist)
- GRID2 (glutamate ionotropic receptor delta type subunit 2)
- GTF2H2B (general transcription factor IIH subunit 2B (pseudogene))
- IL22RA1 (interleukin 22 receptor subunit alpha 1)
- INF2 (inverted formin 2)
- KNG1 (kininogen 1)
- LETM1 (leucine zipper and EF-hand containing transmembrane protein 1)
- MAP2K2 (mitogen-activated protein kinase kinase 2)
- MEIS3P1 (Meis homeobox 3 pseudogene 1)
- MNAT1 (MNAT1 component of CDK activating kinase)
- NBR1 (NBR1 autophagy cargo receptor)
- NCR3 (natural cytotoxicity triggering receptor 3)
- NPHP4 (nephrocystin 4)
- PCDH7 (protocadherin 7)
- PKP3 (plakophilin 3)
- SNCA (synuclein alpha)
- TCP10L3 (t-complex 10 like 3 (pseudogene))
- XK (X-linked Kx blood group antigen, Kell and VPS13A binding protein)

Down-regulated or lower (39):
HSPH1 ATP8B4 IGHM DKC1 IPO7 KIAA0509 CEP85 EML3 ASAP3 CLCN7 PSMB10 ZNF586 CCDC33 ADAMTS7 CCL5 B4GALT7 DCP1A PRKACA GATA3 CALU BAD DRAP1 GPR65 IKBKB C1orf56
MELK CMA1 AOX1 ADAP1 CEP97 SCP2 CCDC40 EHMT1 HFE KYAT3 SH3BP5 DCAF7 DBP FPGT
